Experiment: BCL11B KO MOUSE GSE9330 CREEDSID GENE 28 DOWN
Species: Mus musculus (genes given as human orthologs)
Database: ChEA3 benchmark signatures
Content: genes that go down after a single transcription factor is knocked out, knocked down or overexpressed (GEO study)

Genes (149):
ACCSL, ACRBP, ACTN2, ACTR3B, ADCY1, AHCY, AMN, ANKRD49, ANKRD63, AP3S1, ARHGDIB, ARPP21, ASB2, AVPI1, BCL11B, BRINP3, CCDC107, CNN2, CNTN3, COL6A1, CPAP, CRABP1, CRIP2, CRLF1, CXCL14,
DBP, DCLK3, DDIAS, DDN, DMKN, DUSP14, DYNLT3, EGR3, ENTPD3, FASTKD5, FBXO32, FEZ2, FHIT, FREM2, FSTL1, GABRD, GALNT18, GDA, GEMIN6, GK5, GMPR, GNB4, GNG7, GPR6, GREM2,
GRHPR, HDDC2, HEBP1, HEY1, HINT2, HS3ST5, HTR1B, IDO1, INF2, ITGB1BP1, ITPKA, KCNA1, KCNA4, KCNIP2, LAMP5, LDB2, LEFTY2, LGI2, LMO7, LPL, LRATD2, LRRC42, LST1, MAK16, MARCHF11,
MEF2C, MMP17, MYC, MYO5B, NANS, NDUFAF2, NDUFB10, NECTIN3, NENF, NETO1, NEXN, NGEF, NRGN, NRROS, NRTN, NUDT8, NUP37, OSBPL3, PARS2, PCP4L1, PDE10A, PLA2G7, PLCD3, PLCXD2, PLEKHG2,
PLXND1, PPP1R14A, PPP1R1B, PRKCA, PRMT8, PTK2B, PTRHD1, PYCR2, RASAL1, RASGRP1, RASGRP2, RASL11B, RELN, RPRML, RXRG, SELENOM, SERPINE2, SGPP2, SH3BP4, SLC22A3, SLC24A3, SLC35D3, SMIM15, SNHG6, SRM,
STARD10, STRIP2, SULT2B1, SYNDIG1L, SYNM, SYNPR, SYT10, TCFL5, TESC, THBS3, THY1, TMEM158, TMEM165, TOR2A, TOX2, TPST1, TRIM25, TSEN54, TTR, TUBA4A, VLDLR, XIST, ZFAND4, ZSWIM7
